Silenced gene: DRAM2
Species: Homo sapiens
Database: CM4AI KOLF21J CRISPRi Gene Perturbation Atlas, Harmonizome

Up-regulated genes (299):
SAC3D1, VTI1B, OLIG3, ANKDD1A, NAB1, CD34, PLAAT3, TMEM141, ATP5MF, ZNF728, SLC39A8, ATP2C2, GATA1, INSYN2B, TNFRSF18, KRTAP13-4, RPL37, PLD5, SLAMF6, CHADL, ZC3H12A, GPR75, MUSTN1, FOXJ1, TRAFD1,
SLC38A2, KLK12, STAP1, GABRA3, ALOX15B, EMID1, AGO3, ANGPT1, BCL2A1, SLC6A17, SLC39A4, CCL25, SSX1, LOC107986837, HYAL1, PRR15L, HIRA, CCNI, CSTF1, SLIRP, EFCAB9, GTSF1, PPIL3, SYNE3, CCNO,
NXPH4, DMTN, TLE7, DUSP13B, DTNA, ST3GAL6, TFPI, GJD4, TRIOBP, ADAM2, HOXB3, PNKP, FGGY, SLC25A5, BTN3A1, HAS3, SMIM43, ZNF703, WDR44, PKD1L1, ATXN7L1, SLC39A12, GRIN3B, ASS1, AMDHD1,
AGAP2, OR10A3, TAS2R46, CASP4, EIF5AL1, CRB1, CCL27, SLC5A1, IL5RA, RFC4, OSTN, TSPAN32, UBE2K, SIGLEC15, TRPC5OS, DMRTB1, CEP57L1, KRT80, B4GALNT2, SRFBP1, DRD2, RGS19, APOD, CD244, ESR1,
NDC1, BOLA2, ANXA1, DAND5, RNF39, MKRN2OS, AP1B1, PCDHGB4, MAB21L3, NWD2, MROH2A, OR10A6, MUC22, FAM229A, CMTM5, SRL, C4BPA, DEFB131B, ATP5MC3, MB, PCDHGB3, BAG4, AKNAD1, KL, ZSCAN16,
SCFD2, NPIPA9, ZNF404, CST11, TDRP, PGC, MAP3K13, TPH1, TTC36, DDC, VSIG10L2, TAFA1, FBRS, ARHGEF10, ITPR3, IQCN, MLST8, TBC1D28, GPAT3, RSU1, EFCC1, CRYBA1, SLC6A1, NR1I3, TSPAN1,
STEAP3, TEKT2, TTC22, ANGPT2, POMP, VEZT, COL6A5, TH, ABCG5, LGALS4, GLDN, MYEOV, RUSF1, SULT1A4, LCT, PCDHA6, C1orf162, AP1S2, ZGPAT, TECRL, TMEM176A, MYO1C, TMIE, SLC26A9, TBC1D3L,
MSMP, C19orf67, CCDC198, PLXND1, MSI1, PEAK1, VAX2, GMFG, MRC2, SLC22A13, CRISP1, ZCCHC10, BPIFB1, MUC20, OR9Q1, DKK4, ELMO3, FGFBP2, NACA2, CD8A, GJB5, JOSD1, GPR78, SPMAP1, OR8D4,
SMARCD1, PHOSPHO1, SOSTDC1, UNC93A, PMP2, OTX1, C7orf57, SLC25A48, PAX8, CLPSL1, SMIM23, ERP27, PCDHB1, SLITRK1, AOC1, MUSK, PNPLA7, PNMA5, POLR2J, GOLGA6L4, STRC, TMEM275, RAB32, SLC28A2, SERPINA5,
PRR19, MRFAP1, IMPG1, CYP20A1, BPIFC, SGCG, AZGP1, FZD1, HCRT, ZNF503, JRKL, DRC7, ECHDC1, OR2D3, MAP3K7CL, FITM1, HCAR1, CFAP144, GYS1, SIGLEC9, CHRFAM7A, DMP1, NOP9, SLC39A5, TMEM198,
CNTFR, GABRA1, POU4F1, VSTM2A, CES4A, SWSAP1, PENK, TMEM52B, GRK3, BATF2, PROP1, FAIM2, IGF2BP2, TRIM67, HSBP1, SLC6A18, PPARG, TNXB, TM9SF1, SRPK3, MAGEB2, CEBPA, ZNF391, OR2AG1, SYN3,
ADCY2, GPR26, GOLGA8H, OR56A4, PTTG1IP, LEP, ZNF146, ANK1, CALHM1, TLK2, CATIP, PCDHA8, TPBGL, ATP13A4, CYP19A1, LCP2, EBF2, CELF6, NOTO, VMO1, ARL14EPL, NENF, CXCR5, ACSL5
